# Pentobarbital-20 mg/kg in Water-Rat-Liver-0.25d

Organism: Rattus norvegicus
Source: Enrichr library DrugMatrix
Set type: genes differentially expressed in rat or human cells and tissues after a compound
Resource: https://ntp.niehs.nih.gov/drugmatrix/

Up-regulated or higher (372):
A2m, Aard, Aasdhppt, Abcc2, Acadm, Acsl1, Actr10, Adcy3, Adh1c, Adra1b, Agxt2, Ahcy, Aif1, Ak3, Akr1c14, Akr1d1, Akr7a3, Alad, Alas1, Alb, Amacr, Ang, Ankrd13a, Ankrd46, Apcs,
Apoc1, Apoe, Arpin, Asgr1, Atp5mc2, Atp5mc3, Atp5mf, Atp5pb, Atp5po, Baat, Babam2, Bcap31, Bckdhb, Bet1, Bkgd, Bola1, Bri3, Bud31, Bzw1, C18h18orf32, C1h11orf58, C1qb, C1qc, C4bpb, C5h1orf50,
C5l1, C9, Calm2, Capn15, Cbs, Cd14, Cd63, Cdc42, Cela1, Cept1, Ces1c, CES5, Cfl1, Chmp6, Churc1, Cib2, Cisd1, Clcn1, Cldn3, Clec4f, Clk4, Clns1a, Cltc, Cmpk1, Cnot10,
Comt, Cope, Cops9, Cox5a, Cox7b, Cp, Cpb2, Cpn1, Crym, Csad, Ctsl, Ctss, Cxcl9, Cyb5a, Cycs, Cyp1a2, Cyp2c11, Cyp2c22, Cyp2c6, Cyp3a18, Cyp3a23-3a1, Cyp7a1, Dapk1, Dctpp1, Ddx24,
Ddx6, Dhtkd1, Dio1, Dnaja2, Dnajb9, Dnajc12, Dpys, Dstn, Dusp7, Dynll2, Echdc1, Echdc2, Echs1, Eci3, Eif2s2, Eif4ebp1, Emc2, Enpp2, Ephx1, Ephx2, Esd, Fabp7, Fads1, Fcna, Fgb,
Fmo1, Fmo5, Fndc3b, Folr1, Ftcd, G6pc1, Gabarap, Galnt11, Gamt, Gars1, Gc, Gclm, Ghdc, Gjb1, Glul, Glyatl2, Gmppa, Gnpnat1, Golga7, Gpalpp1, Gsta2, Gstm1, Gstt3, Gtf2h5, Gys2,
Hacl1, Hadhb, Hbp1, Herpud1, Hibadh, Hmgcr, Hmgn3, Hoga1, Hprt1, Hsbp1, Hsd17b12, Hsd17b2, HSD3B, Hsd3b7, Hspa8, Hspe1, Htra1, Iars1, Ibsp, Icam1, Idi1, Ifrd2, Il1rap, Inmt, Insig2,
Itih3, Itpa, Jade1, Jagn1, Katnbl1, Kcna2, Kdelr1, Klf9, Pnp, Klkb1, Kmt2b, Ldha, Ldhal1, LOC100910973, Lyplal1, Lyve1, Macroh2a1, Manf, Maob, Mgat3, Mgst1, Micos10, Mpc1, Mpst, Mrfap1,
Mrpl17, Mrpl18, Mrpl53, Mrps23, Msmo1, Mst1, Mtarc2, Mterf4, Ndufa5, Ndufb11, Ndufb5, Nedd8, Nipsnap1, Nme2, Npc2, Nqo1, Nr0b2, Nr1i2, Nsdhl, Nupr1, Oaf, Ola1, Orm1, Ostf1, P4hb,
Pabir1, Pacc1, Papolb, Pbld1, Pcmtd2, Pdcd6, Pdcd6ip, Pdk2, Pecr, Perp, Pfdn1, Pgam1, Pgk1, Pgrmc1, Phpt1, Pigr, Pitpna, Pklr, Plac8, Pld2, Plg, Plpp3, Pmvk, Polg2, Polr2f,
Pon2, Pop5, Ppa1, Ppp1cb, Ppp2r1b, Ppp3ca, Prdx1, Prdx2, Prkag1, Psma5, Psma6, Psmd2, Psmd9, Psme1, Rab11a, Rab11b, Rack1, Rad23b, Rbis, Rbp1, Rcl1, Rdh16, Retsat, Rexo2, RGD1561181,
RGD1564906, Rheb, Rnase4, Rnaset2, Rnf7, Rnls, Rpl10a, Rpl12, Rpl23, Rps10, Rps19, Rps20, Rps3a, Rps6, Rps8, Rpsa, Rrbp1, Rrp7a, Sar1b, Sars1, Sc5d, Sdcbp, Sdhd, Sec11a, Sec11c,
Sec23b, Sec31a, Selenbp1, Selenof, Selenoi, Selenop, Sephs2, Serp1, Serpina10, Serpina3c, Serpind1, Shmt2, Slc10a1, Slc25a20, Slc25a3, Slc27a2, Slc2a2, Slc37a4, Slc38a3, Slc3a2, Slc7a9, Smad5, Smim14, Smpd1, Snrnp25,
Snx11, Snx2, Sod1, Srm, Stag1, Stmn1, Stmp1, Stradb, Sub1, SULT1C1, Sypl1, Tceal9, Tcp1, Tfam, Timm13, Timm23, Tm4sf4, Tmed2, Tmed9, Tmem14c, Tmem223, Tmem256, Tmem97, Tmt1a, Tnfsf12,
Tnks2, Tpp1, Tram1, Tsku, Tyrobp, Ube2b, Ubl4a, Ufsp2, Ugt2b15, Upb1, Urah, Urod, Usp2, Utp3, Vdac2, Vdac3, Vkorc1, Vmp1, Vps25, Vps51, Xylb, Yme1l1

Down-regulated or lower (228):
Cyp2a2, Bsg, Tmem53, Cavin3, Mgat4b, Prodh2, Nrbp2, Dhrs1, Ppp1r3c, Cdh1, Tpt1, Dpp4, Serpina3n, Gsta3, Cyp4f6, Adora1, Cert1, Marchf6, Mgmt, Ncln, Eef1b2, Mrpl10, Park7, Adi1, Vtn,
Aadac, Serping1, Tmem205, C3, Peli1, Tmem150a, C1s, Mtch2, Nubp1, Lamp1, Prdx4, Mif, Lamp2, Acy1, Slc66a2, Tmem176a, Rnf19a, Cxcl12, Psma2, Abca8a, Slc19a2, Atp6v0b, Rps17, Ppp1ca, Acp3,
Use1, Hspa5, Aadat, Rmnd5a, Wbp1l, Fetub, Sft2d2, Pttg1ip, Atp5f1c, Uqcc2, Enpep, Pemt, Cdc50a, Stat2, Lypla1, Rpl10, Grhpr, Abcc6, Hmga2, Wbp2, Dlc1, Gchfr, Mims1, Sqor, Cd302,
Gnb1, Acaa1b, Mrpl43, Azgp1, Serpina3m, Ubl3, Atp5f1d, Creg1, Psmb4, Nlgn2, Spp2, Stac3, Man1a1, Apoa2, Tst, Fbp1, Slc25a30, Optn, Rps11, Prkd3, Fh, Tspan31, Hhex, Rarres2, Rpl32,
Adhfe1, Acadvl, Cstb, Fndc3a, Nfe2l2, Papss2, Rpl35a, Hypk, Lamtor2, Pon1, Acaa2, Psme4, Dab2ip, Ttc13, Wfdc2, C2, Lhpp, Abcb11, Gnmt, Phb2, Hspb3, Slc40a1, Erlin1, Kat2b, Fam162a,
Fahd2a, Nit2, Cpeb4, Chpt1, Carhsp1, Gdi2, Amfr, C4bpa, Serpina11, Pts, Sult1e1, Nptxr, Rida, Os9, Aldh6a1, Osgin1, Atp5mc1, Etfb, Tmed7, Pck1, Fads2, Vegfa, Mrps35, Helz2, Popdc2,
Ivd, Acsl4, Dyrk2, Nudt4, Hal, Srd5a1, Pc, Aldh3a2, Mrpl32, Hp, Fbxo9, Apoa1, Cd74, Map2k5, Tmpo, G0s2, Sdf2l1, Glod5, Hadh, Lcat, Ccl6, Ndufs2, Pdia5, Cth, Gbe1,
LOC120101643, Clpx, Acadl, Rnf10, Prodh1, Tgoln2, Mfsd2a, Ece1, RGD1565157, Washc3, Rpl6, Sdc2, Prph, Agt, Lrp1, Bach1, Cyp51, Dgat2, Pnrc1, Cxxc5, Proc, Tpsb2, Fth1, Sult2a1, Lipc,
Adora3, Zfp36l1, Ammecr1l, Rps15, Acly, Iah1, Ccs, Sparc, Gdf15, Nrep, Cyp2e1, Tnfrsf1a, Naxd, Ebpl, Mpnd, Akr1a1, Eif5, Itih4, Tmem134, C13h1orf115, Emc10, Acox2, Nap1l4, Fabp1, Pxmp2,
Sdhb, Uqcrc2, Plbd2
